CPC004 PC3 24H-bithionate sodium-10.0
Homo sapiens, Enrichr library LINCS L1000 Chem Pert

Set type: genes differentially expressed after treatment with a drug or compound
Resource: https://clue.io/

Up-regulated or higher (58):
- ADCY2 (adenylate cyclase 2)
- ADH5 (alcohol dehydrogenase 5 (class III), chi polypeptide)
- AHNAK (AHNAK nucleoprotein)
- AKR1C2 (aldo-keto reductase family 1 member C2)
- ANP32A (acidic nuclear phosphoprotein 32 family member A)
- APOE (apolipoprotein E)
- ASRGL1 (asparaginase and isoaspartyl peptidase 1)
- ATF1 (activating transcription factor 1)
- ATP2C1 (ATPase secretory pathway Ca2+ transporting 1)
- BAZ2A (bromodomain adjacent to zinc finger domain 2A)
- BTF3P11 (basic transcription factor 3 pseudogene 11)
- C2CD5 (C2 calcium dependent domain containing 5)
- CASP1 (caspase 1)
- CCDC106 (coiled-coil domain containing 106)
- CCL25 (C-C motif chemokine ligand 25)
- CDHR1 (cadherin related family member 1)
- CEP76 (centrosomal protein 76)
- COL1A1 (collagen type I alpha 1 chain)
- COL8A2 (collagen type VIII alpha 2 chain)
- CPA4 (carboxypeptidase A4)
- CPD (carboxypeptidase D)
- CRIM1 (cysteine rich transmembrane BMP regulator 1)
- CROCC (ciliary rootlet coiled-coil, rootletin)
- CRTC3 (CREB regulated transcription coactivator 3)
- CRY2 (cryptochrome circadian regulator 2)
- CRYGB (crystallin gamma B)
- DCAF10 (DDB1 and CUL4 associated factor 10)
- DNAH9 (dynein axonemal heavy chain 9)
- DNAJB1 (DnaJ heat shock protein family (Hsp40) member B1)
- DNMT3L (DNA methyltransferase 3 like)
- EDA (ectodysplasin A)
- EHD1 (EH domain containing 1)
- EPOR (erythropoietin receptor)
- ERLIN1 (ER lipid raft associated 1)
- ETF1 (eukaryotic translation termination factor 1)
- EZH1 (enhancer of zeste 1 polycomb repressive complex 2 subunit)
- GRID2 (glutamate ionotropic receptor delta type subunit 2)
- HNRNPH3 (heterogeneous nuclear ribonucleoprotein H3)
- HSD17B11 (hydroxysteroid 17-beta dehydrogenase 11)
- IFNA2 (interferon alpha 2)
- IL16 (interleukin 16)
- JUN (Jun proto-oncogene, AP-1 transcription factor subunit)
- MAIP1 (matrix AAA peptidase interacting protein 1)
- MLEC (malectin)
- MNAT1 (MNAT1 component of CDK activating kinase)
- MVB12B (multivesicular body subunit 12B)
- NFATC3 (nuclear factor of activated T cells 3)
- NOSIP (nitric oxide synthase interacting protein)
- PHKB (phosphorylase kinase regulatory subunit beta)
- PTK2B (protein tyrosine kinase 2 beta)
- RBM15B (RNA binding motif protein 15B)
- SLC27A3 (solute carrier family 27 member 3)
- SNCA (synuclein alpha)
- STXBP2 (syntaxin binding protein 2)
- TCP11L1 (t-complex 11 like 1)
- TRAPPC3 (trafficking protein particle complex subunit 3)
- UBQLN2 (ubiquilin 2)
- UNC93B1 (unc-93B1 regulator of TLR signaling)

Down-regulated or lower (36):
- CASK (calcium/calmodulin dependent serine protein kinase)
- CDC16 (cell division cycle 16)
- LYRM1 (LYR motif containing 1)
- GUCY1A2 (guanylate cyclase 1 soluble subunit alpha 2)
- MAPKAPK2 (MAPK activated protein kinase 2)
- CD86 (CD86 molecule)
- TMEM109 (transmembrane protein 109)
- RECK (reversion inducing cysteine rich protein with kazal motifs)
- KYAT3 (kynurenine aminotransferase 3)
- NTRK2 (neurotrophic receptor tyrosine kinase 2)
- AMD1 (adenosylmethionine decarboxylase 1)
- ADAM5 (ADAM metallopeptidase domain 5 (pseudogene))
- DECR2 (2,4-dienoyl-CoA reductase 2)
- TOR1A (torsin family 1 member A)
- PSME2 (proteasome activator subunit 2)
- AIMP2 (aminoacyl tRNA synthetase complex interacting multifunctional protein 2)
- ABCG1 (ATP binding cassette subfamily G member 1)
- APPBP2 (amyloid beta precursor protein binding protein 2)
- FOLH1 (folate hydrolase 1)
- BBIP1 (BBSome interacting protein 1)
- CFLAR (CASP8 and FADD like apoptosis regulator)
- BCAR3 (BCAR3 adaptor protein, NSP family member)
- DYNLL1 (dynein light chain LC8-type 1)
- API5 (apoptosis inhibitor 5)
- DRAP1 (DR1 associated protein 1)
- ARL1 (ARF like GTPase 1)
- NOP14-AS1 (NOP14 antisense RNA 1)
- EED (embryonic ectoderm development)
- DEGS1 (delta 4-desaturase, sphingolipid 1)
- SPAG7 (sperm associated antigen 7)
- AURKA (aurora kinase A)
- DDX27 (DEAD-box helicase 27)
- DPY19L2P2 (DPY19L2 pseudogene 2)
- ATF4 (activating transcription factor 4)
- CACNG1 (calcium voltage-gated channel auxiliary subunit gamma 1)
- WASF3 (WASP family member 3)
